Silenced gene: NOL12
Species: Homo sapiens
Database: CM4AI KOLF21J CRISPRi Gene Perturbation Atlas, Harmonizome

Up-regulated genes (269):
ESR1, TSHZ1, STOML2, LY6G6C, LXN, RPS6KC1, SDSL, RPTOR, LTF, REEP1, PTH, LORICRIN, COL15A1, CD19, RNF17, POU3F4, AFDN, OR1C1, SLC52A1, PSMD14, KCNJ10, MAMDC4, AGGF1, DIO1, ZNF480,
MYMK, FGF23, PANX2, LOC107986837, SHISA3, TMPRSS5, H3-5, STRIT1, ADRA1D, GMNC, NDRG1, CA6, BST1, NACC1, TBC1D26, SPC25, BTBD19, TMEM88, ITGBL1, ARHGAP9, SERPINA5, TFEB, TNIP3, TMEM238L, RNMT,
DRD2, BEND5, RPL3L, ANGPT4, SPDYE6, ANKRD30A, APLN, CRX, MSX1, TDRD1, OR2F1, KRT222, GPRASP1, SCUBE3, SLC25A48, SPHKAP, CXCR2, C5orf63, CRYGB, PCDH19, MEP1A, SPNS3, SERTM1, HUS1B, TICAM1,
DAW1, SPMAP1, PLAAT2, PRDM6, CLDN14, CORO6, TGM1, DEFB109B, LILRB3, SRD5A2, ANKRD44, LYL1, GBA1, ARHGAP20, CCDC177, CLDN34, HYAL3, ADGRE2, TNFRSF19, TMEM272, PCDHA6, C9, TEX53, LGALS7B, ZNF436,
SCML1, HDX, SQOR, CRLS1, CAMSAP1, FAM209A, ASB13, RSPH6A, FAM90A1, PCDH20, SYT15B, CLDN16, TPPP, TOMM40, LGALS2, CD5, SNAI2, RENBP, FPR1, CD38, SPN, ZBED1, CD70, SPDYE2B, TMPRSS13,
TBX15, ACSM1, VIPR2, MOB3A, ACOT12, BBS5, TBC1D3L, ADAD2, EMSY, GMFG, USPL1, CHRND, CD68, OASL, TMEM204, IL6, TREH, MEP1B, VIL1, APOH, GRIP1, NCMAP, CCDC38, MTR, OVCH1,
NPC1L1, GIP, RGPD6, MUC1, PACS2, TAS2R13, CEBPA, ABCA8, RNF183, IGFBP7, VSTM5, NME5, MROH8, C4orf51, NPEPPS, BCO1, ARMCX3, LSMEM1, ABRAXAS2, PODXL2, KRABD3, NICN1, COL17A1, PLAC1, PFN4,
FCGRT, SSC5D, SMARCD1, LCN15, TBPL2, FNDC9, ATP10B, RGS18, ZC3H12D, BDKRB2, A4GALT, GTF2A1L, DNAJC28, BMP2, BRDT, ZFP92, NLRC5, DSG1, TRMT6, LIMCH1, FOXI3, TTLL9, KCNJ12, COG3, PTGDR,
INHBC, FLRT3, FNDC5, EXD1, ACY1, PTPN22, PTGDS, PRSS22, FOXP2, OSBPL7, NPIPA3, GLYAT, C1QTNF3, SLC9A2, CMPK2, COX6A2, SHISAL1, ALDH3B1, USP50, TMEM86B, DMBX1, FRRS1L, CDCP2, VAC14, KLHL33,
LY6L, SPAG8, NXPH4, ACER1, CCDC178, SACS, SPRR2F, BTNL2, EPHA10, MYL10, FASTK, ZNF71, GATA6, ALX4, HTR2B, TMEM121, DYDC1, POLR2J2, HIP1, IL11, CRHBP, PECAM1, TMEM132D, RASGRP2, CCN3,
PRR35, DNAH8, AGPAT5, MAP2K3, C16orf78, TRIM63, FAM186A, ABCG5, SYNE2, SLC16A12, CCNO, GLOD5, LRRC61, SSTR5, ULBP3, ZNF501, CLEC4C, LRRC37A, SUV39H2
